D-Tubocurarine Chloride-0.0033 mg/kg in Saline-Rat-Heart-5d
Rattus norvegicus, Enrichr library DrugMatrix

Set type: genes differentially expressed in rat or human cells and tissues after a compound
Resource: https://ntp.niehs.nih.gov/drugmatrix/

Up-regulated or higher (303):
Abra Acsl3 Acta1 Acta2 Actn2 Adam15 Adamts1 Adora3 Adprhl1 Agrn Akr1b1 Alas1 Alas2 Alox15 Anxa1 Anxa5 Ap1s2 Apoa1 Arf4 Arf5 Arid2 Armcx3 Atf3 Atp2b1 Atp5pb
Atp5po Baat Bag3 Banf1 Bckdhb Bmal1 Bpnt1 Bri3 Bsg Btg2 Bzw2 C1qb C1qbp C1qc Camk1 Capg Capn15 Casq2 Cav1 Ccdc12 Ccl2 Ccn2 Ccng1 Cd48 Cdh13
Cdk1 Cdkn1a Cdkn2c Cebpd Cfl1 Chd4 Chst10 Ckap5 Ckm Clns1a Cltc Cmbl Cnn3 Cog2 Col14a1 Col4a1 Col4a5 Col5a1 Col6a1 Cox14 Cs Csrp1 Csrp3 Cxcl1 Cyb5a
Cycs Dennd5a Depp1 Dhrs7c Diaph1 Dlat Dot1l Dsp Dynll1 Eef2 Egln3 Egr1 Eif4a1 Eif4e2 Eif5b-ps1 Eln Enc1 Esam Fabp1 Fabp2 Fgf9 Fgl2 Fhl1 Fkbp1a Flna
Fos Fth1 Gadd45a Gamt Gclm Gda Gfpt2 Ghdc Gja1 Glod5 Got2 Gpr21 Grpel1 Gstp1 Hacd1 Hadh Hadhb Hcfc1r1 Hdac5 HIST1H4B Hmga2 Hmgb2 Hnrnpm Hprt1 Hrg
Hspa8 Hspb6 Hspb8 Hspe1 Icam2 Ier2 Ifngr1 Ifrd1 Igfbp5 Il2rg Inhbe Isca1 Junb Kdelr2 Pnp Lamtor1 Laptm4b Ldha Ldhal1 Lgals1 Lgals3 Lmcd1 LOC120101643 Maged2 Map3k12
Marcksl1 Mcrip2 Me3 Med1 Mfap5 Mlip Mmp2 Mmrn2 Mpst Mrpl17 Mrpl18 Mrpl28 Mxd4 Myadm Myh9 Myl3 Ndel1 Ndufa5 Ndufb10 Ndufb11 Ndufs7 Nedd4 Nedd8 Niban2 Nid2
Nlgn2 Npm1 Nrep Obscn Ola1 Pabir1 Pcmtd2 Pdia3 Pdk4 Pdlim1 Pdlim3 Pecr Per1 Pfdn1 Pgam1 Phlda1 Pkdcc Pkp2 Pla2g5 Plat Pmp22 Pnrc1 Pnrc2 Popdc2 Ppa1
Ppif Ppp1cc Ppp1r3c Ppp2ca Ppp3r1 Ppp4r3a Prap1 Prdx1 Prdx2 Prkar1a Prph Psma6 Psmb7 Psme1 Ptgis Pttg1ip Rab11a Rack1 Raly Ramp2 Rbms2 Rela Resf1 RGD1561181 RGD1564906
Rheb Rhoc Rpl10 Rpl10a Rpl39 Rps15 Rps19 Rps20 Rps6 Rpsa Rrad Rtl8a Rxrg Schip1 Scn1b Scn4a Scn7a Sdcbp Sdf4 Sec11a Selenof Selenop Serbp1 Serpinh1 Sertad1
Setd1a Sh2d3c Shank3 Slc16a1 Slc25a3 Slc25a4 Slc38a2 Snw1 Snx3 Sox18 Sparc Sparcl1 Srsf11 Srsf5 Ssr2 Stat3 Stmn1 Strn4 Sub1 Tacr1 Tagln2 Tceal9 Tcp11l2 Tfrc Tgm2
Tmed10 Tmem212 Tmem50a Tnfrsf12a Tnfsf12 Tnni2 Tnni3k Tob2 Tpm4 Tppp3 Tspan12 Tuba1b Tubb5 Txnip Unc119 Uqcrc2 Vdac2 Vegfa Vim Vps25 Vps29 Vps51 Wbp1l Wls Xirp1
Yipf5 Ywhah Zfp36

Down-regulated or lower (297):
Pts, Emc2, Babam2, Fundc1, Smad5, Mrpl45, Pcbp1, Atad1, Trim72, Nme2, Bag1, Rbpms2, Samm50, Pkig, Psmb4, Fhl2, Ndufb8, Acat1, Sumo3, Lmod2, Dlc1, Psma5, Mgat3, Usp28, Tcp1,
Ldaf1, Clic2, Prkd3, Mcee, Ucp2, Atp5f1a, Decr1, Zfp638, Mrfap1, Wsb2, Tfam, Spop, Timm8a1, Hspb7, Rps11, Rab21, Fabp4, Fbxo9, Atp5mc3, Ran, Selenow, Acadl, Pln, Cd74, Ybx1,
Dync1li2, Cavin2, Acot13, Ldhb, Cops2, Cul3, Churc1, Abcb6, Acaa2, Psenen, Agl, Sod2, Retsat, Palm2akap2, Dram2, Pcsk7, Lrrfip1, Ttc13, Cr1l, Pxmp2, Tmem38a, Ciapin1, Rec114, Cisd3, C18h18orf32,
Pdp1, Rps17, Map2k5, Inpp5f, Baiap2, Plpp3, Rnf7, Tspan3, Rpl32, LOC690109, Cpt1b, Lzts2, Atp5f1c, Stx4, Cox6a2, Penk, Tns1, Ugp2, Atp5mc2, Dhrs11, Cops9, Sert1, Mrps14, Ndufb7, Ptgr2,
Cox5a, Pklr, Nnt, Pacc1, Kcnt1, Pole4, Lamtor2, Coa5, Mfn2, Ndufs6, Cdc45, Anapc2, Ciao2a, Obscn, Rnf10, Mllt6, Mpc1, Cdv3l1, Phldb1, Acadm, Phospho1, Dus1l, Irf9, Eef1b2, Irf2bpl,
G0s2, Cox10, Btbd1, Hrc, Hspa5, Arhgap18, Cox8b, Timm10, Cox7b, Cipc, Tmem65, Dcn, Lsm14a, Brox, Tcf4, Rapgef5, Egln1, Mrpl16, Chpt1, LOC685548, Tsen34, Ptpn11, Tpt1, Ltap1, Mrps16,
Klf9, Sdhd, Acss2, Pnpla2, Ybx3, Acadvl, Otud4, Rpl21, Ndufa10l1, Mrpl30, Rere, Mrps7, Kcna2, Crat, Mtx2, Rpl23, Igfbp6, Mag, Nap1l4, Anp32e, Csde1, Itga7, Hhatl, Ndufv2, Sypl1,
Hibadh, Fam162a, Rbis, Uqcrh, Mtus1, Taf4, Echs1, Jun, Atp1b1, Hbs1l, Mrpl41, Pde4dip, Acox1, Cox17, Gpc1, Ndufaf8, Timm21, Mybpc3, Mylk3, Kmt5a, Psmd4, Kgd4, LOC366772, Ndufa3, Napa,
Rps8, Tmcc2, Tpm1, Fbxw5, Smc1a, Cacna2d1, Lage3, Gbe1, Tmem126a, Smap2, C20h6orf136, Mrps28, Paf1, Ibsp, Tmod1, Zfand6, Hmgb1, Son, Clk4, Plcg1, Sod1, Isg20l1, Coq9, Rps3a, Sorbs1,
Lcp1, Sdhb, St3gal5, Phb2, Ppp2cb, Bach1, Krcc1, Fitm2, Plec, Aldh6a1, Etfb, Kansl2, Cidea, Dmrt2, Rhot1, Ppp1r18, Bola1, Ndufs2, Pgap6, Fam120a, Sorbs2, Nudt18, Kmt2b, Guk1, Rnf114,
Cops6, Mrps35, Mims1, Amfr, Ndufb5, LOC100125365, Gdi2, Chchd3, Rps10, Clta, Cspg4, Arl6ip5, Prp2, Tmem14c, Uba3, Adamtsl4, Top1, Dusp3, Nudt3, Zc3h15-ps3, Sptbn1, Eef1g, Acyp1, Qki, Pth2r,
Ccnd2, Anapc11, Hopx, Ldb3, Arl8b, Ube2j2, Mrps5, Cisd1, Araf, Abcf2, Ngdn, Ppargc1a, Kank1, Afg3l2, Mpnd, Ikzf5, Clpx, Akap17a, Efr3a, Glul, Scp2, Atg101
